# LJP006 SKBR3 3H-torin-1-0.37

Organism: Homo sapiens
Source: Enrichr library LINCS L1000 Chem Pert
Set type: genes differentially expressed after treatment with a drug or compound
Resource: https://clue.io/

Up-regulated or higher (43):
- PRKCA (protein kinase C alpha)
- BPTF (bromodomain PHD finger transcription factor)
- SPTBN1 (spectrin beta, non-erythrocytic 1)
- TPP1 (tripeptidyl peptidase 1)
- TXNIP (thioredoxin interacting protein)
- MYC (MYC proto-oncogene, bHLH transcription factor)
- WIPI1 (WD repeat domain, phosphoinositide interacting 1)
- COL5A2 (collagen type V alpha 2 chain)
- SPRED2 (sprouty related EVH1 domain containing 2)
- PDE4B (phosphodiesterase 4B)
- FGFR2 (fibroblast growth factor receptor 2)
- LSM5 (LSM5 homolog, U6 small nuclear RNA and mRNA degradation associated)
- NMT2 (N-myristoyltransferase 2)
- APOBEC3B (apolipoprotein B mRNA editing enzyme catalytic subunit 3B)
- TSC22D3 (TSC22 domain family member 3)
- GNAI1 (G protein subunit alpha i1)
- ARID5B (AT-rich interaction domain 5B)
- EFEMP1 (EGF-like fibulin extracellular matrix protein 1)
- DKK1 (dickkopf Wnt signaling pathway inhibitor 1)
- GARRE1 (granule associated Rac and RHOG effector 1)
- MTSS1 (MTSS I-BAR domain containing 1)
- IL6ST (interleukin 6 cytokine family signal transducer)
- CDKN1B (cyclin dependent kinase inhibitor 1B)
- TFPI (tissue factor pathway inhibitor)
- IFITM1 (interferon induced transmembrane protein 1)
- SLC35E3 (solute carrier family 35 member E3)
- TMEM45A (transmembrane protein 45A)
- PROS1 (protein S)
- XIST (X inactive specific transcript)
- PSPH (phosphoserine phosphatase)
- KAT6B (lysine acetyltransferase 6B)
- RRAS2 (RAS related 2)
- HMGB2 (high mobility group box 2)
- NEDD9 (neural precursor cell expressed, developmentally down-regulated 9)
- SIRT3 (sirtuin 3)
- ERBB2 (erb-b2 receptor tyrosine kinase 2)
- IL7R (interleukin 7 receptor)
- HBP1 (HMG-box transcription factor 1)
- IFITM2 (interferon induced transmembrane protein 2)
- MBNL2 (muscleblind like splicing regulator 2)
- LGR4 (leucine rich repeat containing G protein-coupled receptor 4)
- GNA15 (G protein subunit alpha 15)
- IGF2BP3 (insulin like growth factor 2 mRNA binding protein 3)

Down-regulated or lower (37):
ACTA2, ACTG2, CDC25A, CDCP1, CNN1, CXCL1, DDX17, DES, DHRS9, FAS, GPX3, HSPA1A, HSPH1, JCHAIN, LCN2, MYCN, MYH11, NKX3-1, OLFM4, PDLIM3, PEA15, PLN, PPP1R3C, PSCA, PTGS2,
RGS5, RPS4Y1, SCD, SFN, SNAP25, THAP12, TMEM47, TRIB2, TRIM36, UCP2, WFDC2, ZDHHC6
